Gene set: CRCGN012_HEPG2_24H:C03
Species: Homo sapiens
Database: Harmonizome dataset Carcinogenome Chemical Perturbation Carcinogenicity Signatures
Description: eugenol 9.95 um perturbation at 24 h in HEPG2 (Carcinogenome)
Set type: small molecule perturbation
Association: gene-small molecule perturbation associations by differential expression of gene following small molecule perturbation
Measurement: gene expression by L1000 assay

Increased expression (20):
ST3GAL5 NUDT9 CSK NOSIP E2F2 INPP4B CHN1 CHMP6 ABCC5 GPER1 JADE2 EPHA3 CIAO3 PRKCH ABHD6 TLR4 INTS3 PPARG NMU KIF14

Decreased expression (24):
IARS2, MAPK13, GDF15, DHRS7, EGF, CCNB2, KDM3A, MAP7, WASHC4, CHMP4B, TARBP1, MRPS2, PDHX, LSM5, MVP, SSBP2, CASP7, NID2, LOC124907782, FGFR4, AZGP1, NAT10, CD58, HLA-DMA
